CPC017 SKB 24H-pd 407824-10.0
Homo sapiens, Enrichr library LINCS L1000 Chem Pert

Set type: genes differentially expressed after treatment with a drug or compound
Resource: https://clue.io/

Up-regulated or higher (58):
- CEP104 (centrosomal protein 104)
- EIF4EBP1 (eukaryotic translation initiation factor 4E binding protein 1)
- SLC27A3 (solute carrier family 27 member 3)
- SLC25A16 (solute carrier family 25 member 16)
- MVB12B (multivesicular body subunit 12B)
- BAZ2A (bromodomain adjacent to zinc finger domain 2A)
- CCL25 (C-C motif chemokine ligand 25)
- COL1A1 (collagen type I alpha 1 chain)
- HTR5A (5-hydroxytryptamine receptor 5A)
- CDH3 (cadherin 3)
- MYC (MYC proto-oncogene, bHLH transcription factor)
- HEMK1 (HemK methyltransferase 1, mitochondrial release factors N(5)-glutamine)
- VIPAS39 (VPS33B interacting protein, apical-basolateral polarity regulator, spe-39 homolog)
- KCNQ1 (potassium voltage-gated channel subfamily Q member 1)
- PRKAG2 (protein kinase AMP-activated non-catalytic subunit gamma 2)
- ADRA1A (adrenoceptor alpha 1A)
- ADAP1 (ArfGAP with dual PH domains 1)
- PKP3 (plakophilin 3)
- DRD2 (dopamine receptor D2)
- CD86 (CD86 molecule)
- CBLL1 (Cbl proto-oncogene like 1)
- ACTG1 (actin gamma 1)
- CNPPD1 (cyclin Pas1/PHO80 domain containing 1)
- ARHGAP12 (Rho GTPase activating protein 12)
- TNFRSF25 (TNF receptor superfamily member 25)
- CDC14B (cell division cycle 14B)
- ITGA7 (integrin subunit alpha 7)
- NRL (neural retina leucine zipper)
- GOSR2 (golgi SNAP receptor complex member 2)
- GNAI3 (G protein subunit alpha i3)
- CYB5R1 (cytochrome b5 reductase 1)
- EVI5 (ecotropic viral integration site 5)
- CBX1 (chromobox 1)
- ELF5 (E74 like ETS transcription factor 5)
- APMAP (adipocyte plasma membrane associated protein)
- TATDN2 (TatD DNase domain containing 2)
- CASP6 (caspase 6)
- ATP6V0E1 (ATPase H+ transporting V0 subunit e1)
- PMM2 (phosphomannomutase 2)
- CDV3 (CDV3 homolog)
- CD8A (CD8 subunit alpha)
- ALG8 (ALG8 alpha-1,3-glucosyltransferase)
- PDZD2 (PDZ domain containing 2)
- TAOK1 (TAO kinase 1)
- FBXO11 (F-box protein 11)
- ATP1A1 (ATPase Na+/K+ transporting subunit alpha 1)
- GPR65 (G protein-coupled receptor 65)
- CLEC16A (C-type lectin domain containing 16A)
- KIAA0753 (KIAA0753)
- ZSWIM1 (zinc finger SWIM-type containing 1)
- PAPPA2 (pappalysin 2)
- TMEM165 (transmembrane protein 165)
- WASHC3 (WASH complex subunit 3)
- INVS (inversin)
- TRIM13 (tripartite motif containing 13)
- TRAPPC3 (trafficking protein particle complex subunit 3)
- KCNK15 (potassium two pore domain channel subfamily K member 15)
- DICER1 (dicer 1, ribonuclease III)

Down-regulated or lower (87):
ABCC6, ACOX1, ADAM3A, ADAMTS7, ADGRB3, ADRB2, AFF1, AGRN, AKT1, APEH, APOE, APOOL, ATG3, ATOSB, ATXN2L, BMAL1, CACNB1, CALCRL, CALM1, CALML4, CALY, CCDC33, CCDC40, CCDC81, CD24,
CD53, CD55, CD58, CDC14B, CDC27, CDKL3, CDKN2D, CFAP298, CLSTN1, CMPK1, COCH, COPS7B, COPS8, CRYZ, CTSS, CTSZ, CYB561D2, CYP2A7, DDX28, DYRK2, EMC8, EPM2A, ERBIN, EVA1B, FDFT1,
GCG, IFT81, IGFBP1, IGFBP2, IKBKE, IPO7, ISG20, KCNA2, MFNG, NALF2, NCKAP1, NHLRC2, NPHS1, NPHS2, NPM1, NPM3, NRP1, NUMA1, OR10J1, PIGF, PLK1, PPIB, PPID, PRPF4, RAC2,
RAE1, RALGDS, RETREG2, SHTN1, SSBP2, SYNRG, TEFM, TESK1, VCL, ZKSCAN4, ZNF10, ZNF862
